BRD-K20914082_1,2-dimethyl (3R)-4-oxo-3-(propan-2-yl)-3-(thiophen-3-yl)-1,2-diazetidine-1,2-dicarboxylate_MCF7_6.0_h_10.0_um
Homo sapiens, Harmonizome dataset LINCS L1000 CMAP Signatures of Differentially Expressed Genes for Small Molecules

Set type: small molecule perturbation
Association: gene-small molecule associations by differential expression of gene following small molecule perturbation
Measurement: gene expression by L1000 assay

Increased expression (40):
1060P11.3 ACLY ADM AGAP1 AKR1B10 AKR1C1 AKR1C2 ANKRD12 CCND1 CD36 CXADR CXCL6 CXCL8 ELP1 FBXL12 FOSL1 GCLC GCLM GOLGA8A GREM1 GULP1 HLA-B HMOX1 JMJD6 KRAS
ME1 MEGF9 NETO2 NID1 NQO1 NRCAM OLFML2A PTX3 RAD23B RND3 TFAP2B TNFSF10 TSKU TXNRD1 VEGFA

Decreased expression (27):
APOD, CD24, CDC42, CRYBG1, DCN, DUSP6, ELOVL2, ENPP2, F13A1, FHL1, FLRT2, H2BC8, IFITM1, LYZ, MGP, PDGFC, PSIP1, SELENOP, SRPX, TFAP2A, TIMP1, TMEM176A, TMEM176B, TRBC1, TXNIP,
VCAN, VDAC1
